Organism: Mus musculus (genes given as human orthologs)
Source: Harmonizome dataset RummaGEO Gene Perturbation Signatures
Set type: gene perturbation
Association: gene-gene perturbation associations by differential expression of genes across RNA-seq samples from NCBI GEO
Measurement: gene expression by RNA-seq

Increased expression (973):
AAK1, ABCC8, ABHD6, ABI1, ABLIM2, ACAP3, ACOT11, ACP7, ACSL6, ACTR2, ACTR3B, ACVR1C, ADAM22, ADAM23, ADAMTS13, ADCY1, ADCY5, ADGRB3, ADORA1, ADRB1, AGFG2, AGT, AGTPBP1, AHCYL2, AJM1,
AK5, AK7, AKAIN1, AKAP5, AKAP6, AKTIP, ALDH6A1, ALDOC, AMER3, AMIGO1, AMPH, ANAPC2, ANK2, ANKH, ANKRA2, ANKRD29, ANKRD63, ANKS1B, ANO3, AP3B2, AP3M2, APBA2, APOD, APP, ARAP2,
ARF3, ARFGEF3, ARHGAP15, ARHGAP26, ARHGEF28, ARHGEF9, ARL8B, ARMCX5, ARPP21, ASIC1, ASPHD1, ASPHD2, ASPNAT, ASRGL1, ASTN1, ATCAY, ATP13A2, ATP13A5, ATP1B1, ATP2B1, ATP2B2, ATP6AP2, ATP6V1A, ATP6V1D, ATP8A1,
ATXN1, B3GAT1, BAALC, BAIAP2, BCAN, BCAS1, BCL11A, BCL11B, BDH1, BDNF, BEND6, BHLHE22, BHLHE40, BICDL1, BICRAL, BMERB1, BMPR2, BRDT, BRINP1, BRSK2, BTBD8, C11orf87, C1orf216, C1QL3, C2CD4C,
C2orf81, C4orf50, C8orf34, CA10, CABYR, CACNA1A, CACNA1B, CACNA1E, CACNA1F, CACNA1I, CACNA2D1, CACNA2D3, CACNB2, CACNG2, CACNG3, CADM2, CADM3, CADPS, CADPS2, CALM2, CALN1, CAMK1D, CAMK2A, CAMK2N1, CAMKK2,
CAMTA1, CAP2, CASKIN1, CASTOR2, CBLN2, CBX6, CCDC183, CCDC85A, CCDC92, CCK, CCSAP, CD244, CD46, CD47, CDH12, CDH9, CDK14, CDK5R1, CDK5R2, CDKL2, CDKL5, CELF2, CELF4, CELSR2, CEND1,
CEP15, CERS4, CFAP68, CHAC1, CHD5, CHDH, CHGB, CHL1, CHN1, CHRM1, CHRM2, CHST11, CHST2, CHST8, CHST9, CIDEA, CKMT1B, CLASP2, CLCN4, CLDN10, CLDN11, CLEC16A, CLEC5A, CLIP4, CLMN,
CLSTN3, CLTB, CLU, CNIH3, CNKSR2, CNNM1, CNP, CNRIP1, CNTN1, CNTNAP3, COL19A1, COQ8A, CORT, COX6C, CPE, CPLX1, CPLX2, CPNE8, CREBRF, CRH, CRHBP, CRTAC1, CRY2, CRYM, CSMD1,
CSMD2, CSMD3, CSPG4, CSPG5, CSRNP3, CTIF, CTNND2, CTTNBP2, CTXN2, CTXND1, CX3CR1, CYGB, CYP19A1, CYRIA, CYS1, DAAM2, DAGLA, DAZL, DBNDD2, DCAF6, DCLK1, DEXI, DGKB, DGKE, DGKG,
DGKH, DHRS7, DIO2, DIRAS1, DIRAS2, DISP2, DKK3, DLGAP1, DLGAP3, DLGAP4, DMTF1, DMTN, DMXL2, DNAAF9, DNAJB4, DNAJC6, DNAL1, DNER, DNM1, DNM3, DOC2B, DOCK4, DOCK9, DOP1B, DPF1,
DPP10, DPP6, DRC5, DRD5, DRP2, DSCAM, DSCAML1, DTNA, DUSP8, DYNLT3, DZANK1, EEF1A2, EFNA3, ELAPOR1, ELAVL3, ELAVL4, ELFN2, ELMO2, ELMOD1, ELP6, ENDOD1, ENO2, ENPP5, ENTREP2, EPB41L1,
EPDR1, EPHA4, EPHA5, EPHX1, EPHX4, EPS15, ERC2, EVI5L, EXTL2, FA2H, FAAH, FADS3, FAIM2, FAM107A, FAM131B, FAM168A, FAM171B, FAM216A, FAM217B, FAM81A, FBLL1, FBXO2, FBXO25, FBXO31, FBXO44,
FBXW7, FCGR1A, FCHO1, FCRL2, FGF11, FGF13, FGF14, FOLH1, FRMPD4, FRRS1L, FSTL5, FUZ, FXYD3, GABARAPL1, GABBR1, GABBR2, GABRA1, GABRA2, GABRA4, GABRA5, GABRB1, GABRG1, GABRG2, GAD1, GALNT17,
GALNT9, GAP43, GDA, GDAP1, GDAP1L1, GDE1, GFAP, GFOD1, GGT7, GJC2, GJC3, GLRA3, GLRB, GLS, GNAI1, GNAL, GNAO1, GNAZ, GNB5, GOLGA7B, GP1BB, GPCPD1, GPD1L, GPM6A, GPM6B,
GPR158, GPR17, GPR176, GPR22, GPR26, GPR37, GPR37L1, GPR83, GPR85, GPRASP2, GPRIN1, GRIA1, GRIA2, GRIA3, GRID1, GRIK2, GRIK4, GRIN2A, GRIN2B, GRK4, GRM2, GRM5, GRM7, GRM8, GRP,
GUCY1B1, H2AC25, HABP4, HAPLN2, HAPLN4, HCN1, HDAC6, HECTD2, HECTD4, HEPACAM, HIPK4, HIVEP2, HIVEP3, HK1, HOMER2, HPCAL4, HRK, HS3ST4, HSPA12A, HSPA1A, HSPA4L, HTR1A, HTR3A, HTR5A, HTR6,
HTRA1, HYCC2, ICAM5, ID4, IDH3B, IDS, IL15RA, IL18, IL1RAPL1, IL6R, INA, INHBB, INKA2, INSYN1, IQCJ, IQSEC2, ITPR1, JAKMIP1, JAKMIP3, JAM2, JCAD, KALRN, KCNA2, KCNA4, KCNB1,
KCNC1, KCNC3, KCND2, KCNH1, KCNH3, KCNH7, KCNIP1, KCNIP4, KCNJ11, KCNJ3, KCNJ4, KCNJ9, KCNK9, KCNN1, KCNQ2, KCNQ3, KCNQ5, KCNS2, KCNT1, KCNU1, KCTD16, KCTD4, KHDRBS2, KIAA0408, KIAA0513,
KIAA1549L, KIDINS220, KIF17, KIF1A, KIF1B, KIF21A, KIF5A, KIFAP3, KIFBP, KIRREL3, KLF7, KLF9, KLHL2, KLHL3, KNDC1, KRT222, KRT73, KRT77, KSR2, L1CAM, LANCL1, LARP6, LGI1, LGI3, LINGO1,
LINGO2, LMBR1, LMO3, LMTK1, LPIN1, LPL, LRFN5, LRP1B, LRRC10B, LRRC17, LRRC4, LRRC49, LRRC4C, LRRC7, LRRN2, LRRN3, LRRTM1, LRRTM3, LSAMP, LUZP2, MAG, MAL2, MAN2A2, MAP1A, MAP2,
MAP2K4, MAP7, MAP9, MAPK10, MAPK8IP2, MAPK9, MAPT, MARCHF2, MAST3, MATK, MCF2L, ME3, MEGF9, MEIG1, MFSD6, MGAT4C, MGLL, MICAL2, MLC1, MLF2, MMD2, MMP17, MMP24, MOBP, MOG,
MPP2, MPP3, MRS2, MRTFA, MSRA, MTCL3, MTMR1, MTPN, MTSS2, MTURN, MTUS2, MXD4, MYRIP, MYT1L, N4BP2L1, NACAD, NACC2, NALCN, NALF1, NAP1L2, NAPB, NAPG, NAV3, NCALD, NCAN,
NCKIPSD, NCOA1, NCOA7, NCS1, NDFIP1, NDRG1, NDRG2, NDRG4, NDST4, NEDD4L, NEFL, NEFM, NETO1, NEU4, NEUROD2, NEUROD6, NEXMIF, NFIA, NFIB, NFIC, NFIX, NKAIN3, NLGN1, NLGN3, NOL4,
NOVA2, NPAS1, NPDC1, NPTX1, NPTXR, NPY, NPY2R, NR1D1, NR3C1, NR3C2, NR4A2, NR4A3, NRBP2, NRCAM, NRG3, NRGN, NRIP3, NRN1, NRSN1, NRXN1, NRXN2, NRXN3, NSF, NSG1, NSMF,
NT5DC3, NTM, NTNG1, NTRK2, NTRK3, NTS, NTSR2, NUDT13, NUDT18, NWD1, NWD2, NXPH1, OCIAD2, OGDHL, OGFRL1, OLFM1, OLFM3, OPCML, OR51E2, OSBPL1A, OTUB2, OXCT1, P2RX7, P2RY6, P4HTM,
PACSIN1, PAK1, PAK3, PALMD, PAQR8, PAQR9, PCDH10, PCDH17, PCDH19, PCDH20, PCDH9, PCDHB14, PCDHB15, PCLO, PCNX2, PCSK1N, PCSK2, PDE10A, PDE1A, PDE4B, PDP1, PDYN, PEX5L, PFN4, PGAP4,
PGM2L1, PHACTR1, PHACTR3, PHF24, PHLPP1, PHYHIPL, PI4KA, PIP5KL1, PITPNM1, PITPNM2, PKIA, PLCB1, PLCL1, PLEKHB1, PLP1, PLPP3, PLPPR2, PLPPR4, PLPPR5, PLXDC1, PLXNA4, PLXNB3, PNMA2, PNMA8A, PNMA8B,
PNPLA8, POU3F3, PPARGC1A, PPFIA2, PPFIA3, PPFIA4, PPM1E, PPM1K, PPP1R12B, PPP2R2B, PPP2R2C, PPP3CA, PPP3CB, PPP3R1, PPP4R4, PRDM8, PRICKLE2, PRKCA, PRKCB, PRKCE, PRKCG, PRNP, PRR18, PRRT1, PRRT3,
PSD3, PTGDS, PTPRE, PTPRZ1, PURA, PVALB, PYGO1, RAB26, RAB36, RAB3A, RAB6A, RAB6B, RABGAP1L, RALYL, RAMP1, RAPGEF2, RAPGEF3, RAPGEF4, RAPGEF5, RAPGEFL1, RASA3, RASAL1, RASGRF1, RASGRP1, RBFOX1,
RBFOX3, RCAN2, REPS2, RESP18, RGS4, RGS7, RGS7BP, RGS8, RIC3, RIMBP2, RIPOR2, RIT2, RNF11, RNF112, RNF157, RNF182, RNF227, ROBO3, RORA, RPH3A, RPS6KL1, RTN1, RTN4R, RTN4RL1, RUFY3,
RUNX2, RYR2, RYR3, S100B, S1PR5, SCAMP1, SCG2, SCG3, SCG5, SCN2A, SCN2B, SCN3A, SCN8A, SCRG1, SCRN1, SCRT1, SDCCAG8, SEPTIN3, SEPTIN4, SERINC1, SERPINI1, SEZ6, SEZ6L, SEZ6L2, SH2D1A,
SH2D5, SH3GL2, SH3GLB2, SHANK1, SHISA4, SHISA6, SHISA7, SHTN1, SIPA1L1, SLC16A7, SLC17A7, SLC1A1, SLC1A2, SLC1A3, SLC22A17, SLC24A2, SLC24A3, SLC25A12, SLC26A4, SLC2A6, SLC35E4, SLC35F4, SLC39A12, SLC39A3, SLC48A1,
SLC4A10, SLC4A4, SLC5A5, SLC60A1, SLC66A2, SLC6A11, SLC6A17, SLC7A14, SLC7A4, SLC8A2, SLC9A2, SLC9A4, SLITRK1, SLITRK2, SLITRK3, SLITRK4, SLITRK5, SMCO3, SMIM13, SMIM17, SMIM43, SNAP25, SNAP91, SNCB, SNPH,
SNRPN, SOBP, SOD2, SORCS3, SORL1, SOWAHA, SPAG6, SPARCL1, SPATA2L, SPATA4, SPHKAP, SPOCK1, SPOCK2, SPOCK3, SPOP, SPRN, SPTAN1, SPTBN2, SRCIN1, SRPK2, SRRM3, SRRM4, SST, SSTR3, ST6GALNAC5,
ST8SIA3, STAC, STAU2, STIM2, STMN2, STUM, STX12, STXBP1, STXBP5, SV2A, SV2B, SVIP, SYBU, SYN2, SYNDIG1, SYNE1, SYNGR3, SYNJ1, SYNM, SYNPO, SYNPR, SYT1, SYT11, SYT13, SYT3,
SYT4, SYT7, TACC1, TAFA1, TAFA5, TANC1, TANC2, TBC1D30, TCAF1, TCEAL3, TCEAL5, TECPR1, TECPR2, TENM2, THEM4, THRA, THRB, THY1, TLE5, TMCC3, TMEFF2, TMEM150C, TMEM151A, TMEM178B, TMEM229A,
TMEM271, TMEM38A, TMEM50B, TMEM63C, TMEM8B, TMX4, TNIK, TPPP, TREM2, TRERF1, TRHDE, TRIM2, TRIM9, TRIQK, TRNP1, TRPC4, TRPM2, TSPAN5, TSPYL1, TTC19, TTC39B, TTLL11, TTLL7, TTYH1, TUB,
TUBA8, TXNDC16, UBE2QL1, UCMA, UGT8, ULK2, UNC79, UNC80, UPP2, USP11, USP2, USP20, VAMP1, VAMP2, VIP, VLDLR, VPS50, VSIR, VSNL1, VSTM2A, VSTM2L, VWA3B, WASL, WDR17, WDR37,
WDR7, WHAMM, WIPF3, WSB2, WSCD2, XYLT1, ZBTB18, ZBTB20, ZBTB38, ZBTB4, ZBTB47, ZBTB7A, ZC2HC1A, ZCCHC18, ZDHHC14, ZFHX2, ZHX3, ZNF365, ZNF536, ZNF804A, ZNF831, ZP2, ZYG11B

Decreased expression (1126):
TPM1, PRKAR2B, TNKS2, ADARB2, SNRPB2, EIF2S2, TLE3, PAWR, EIF3A, JPT2, UBAP2, SYNCRIP, SEPHS1, MAPK1IP1L, CDV3, USP39, HEATR1, BORA, UTP23, PODXL, ATAD5, MAK16, RBMS1, SUPV3L1, LIG1,
HOXB8, NUP93, SNX18, RUVBL1, VRK1, EPB41L5, CLSPN, VIM, DCP2, TARS1, LSG1, HAPLN1, MRI1, CALD1, USP47, SEC61G, HNRNPAB, SMCO4, TMA16, CDKN1C, RSL1D1, NASP, PNN, SOAT1, EXOC3L2,
HAT1, OBI1, TNPO1, KNSTRN, HOOK2, RTEL1, GATAD2A, CDC6, KIF20A, ITGA6, XRCC1, SUV39H2, NFATC3, HMGB1, HNRNPA1, TBXT, KCNK5, SLAIN2, HOXA2, LDHA, CDCA8, C3orf38, PKN3, SLC38A4, HJURP,
HEMGN, NCBP2, TMA7, HDLBP, FOXM1, ROR2, POFUT3, C1QL4, CDX4, PDIA4, CUL7, RFC3, FAM199X, DQX1, H3C13, NPM3, KIF15, NEK2, GJD3, MDK, EBF4, HOXD4, ZNHIT6, NKX1-2, GTPBP4,
PLK4, GNAT1, PRR11, RPL23, PRPF38B, CDT1, B3GNT5, HOXC4, MYL4, RPS27L, TXNDC9, NUDT4, VANGL1, CDCA3, PTH1R, TMOD1, G3BP1, ACVR2B, PKN2, SOX4, MAPK6, TOP1, PPP4R2, LRP2, NINL,
TOE1, KIF2C, PLK1, PRDM6, ZZZ3, SLC2A1, DHX15, AKAP12, CCDC34, CSNK2A2, CHEK2, BRIP1, RPLP0, BARX1, RPS10, C8orf33, PAOX, TRIP13, MED8, CAAP1, FANCC, WNT2, FTSJ3, SIN3A, SSRP1,
NOL10, C19orf44, MEIS2, GJB5, TRMT6, WNT5A, DDX3X, MEX3A, TBX3, PFAS, HOXD11, RAP2C, PITPNB, PPID, TOP2A, STOML2, LTO1, DDX41, HNRNPL, TRAF2, FAM111A, SRBD1, CCT5, SMIM1, MTFR1,
ERCC6L, TMEM123, RWDD4, CENPF, RPS17, HYPK, ZNF618, EIF4G2, RPL29, MTHFD2, NUAK2, CRABP1, SYCE2, PHOX2B, UBE2I, SMC6, TDP2, CLNS1A, ATAD2, IGFBP4, ACTG2, UTP20, CENPS, PSMA4, DES,
RCN1, LPP, FIGNL2, WDR89, MCOLN3, HOXC6, RRM2, BRCA2, IKBKG, CIP2A, MRE11, YAP1, HOXC10, CCNJL, HMCN1, TRMT112, SF3B3, RPS21, PPAN, PWP1, EIF4EBP2, NAP1L1, SPATS2, SHCBP1, MTR,
RPL34, NKX2-5, POLR3D, RAD21, ING5, GON7, PHF10, RPSA, PDIA6, CDC20, PPAT, CASP3, CCT4, GNL3, TMOD3, MNS1, KDR, CCNB1, POLR3G, CSE1L, ETS1, CEMIP2, NCAPD2, PALLD, TUT4,
AGO2, MLEC, IGF2BP3, AMOTL1, CHCHD7, DCTPP1, SNRPD1, NES, SRSF6, SIX5, XKR5, GTF3A, HSPD1, SPAG5, CNN1, PHB1, GEMIN5, TMEM39A, MEST, P3H1, TSLIG3A, PRPF40A, RCBTB2, DUT, GREB1L,
ANP32B, RRP8, BRD8, H1-4, SWAP70, GFI1B, LRIG3, BCL2L11, RPF2, NRTN, REEP4, ERI1, ZGRF1, SINHCAF, NCAPG2, MELK, MRPS5, OTUD4, NANOG, CDK4, HEBP2, SASS6, CCND2, CENPH, ACTA2,
PBDC1, FNBP4, SIVA1, NANS, ACTB, RPL27A, SIRAL1, SMTN, IMPA2, DDX39A, QSER1, RAI14, MATN3, RAD18, PPIP5K2, IGF2BP2, FBN2, SERF2, DGCR8, CSRP3, UBE2C, CCND1, ERCC3, ATIC, SUZ12,
PRPF3, LRRC59, KPNB1, BYSL, CNOT6, EPRS1, BZW2, ALX1, CPSF6, ZMYM1, SKA1, YY1, H2AC20, KLF1, SYNPO2L, UCK2, ANGPT1, EEF1D, MYLK3, MAT2A, BRD7, HOXD3, NOP16, HOXB5, GPR15LG,
HNRNPK, BUB3, CRKL, SNRPE, TIMP1, ALYREF, MGARP, ASB2, PPFIBP1, DEK, SLC38A2, MIIP, IVNS1ABP, CDCA5, FRRS1, LIN28A, HOXC8, RNF122, STMP1, XRCC5, SNRPC, SLC25A37, SF3A1, RPS19, SLC25A13,
NRF1, BRIX1, ZNF521, CSF2RB, IGDCC3, HOXC11, SLF2, ERGIC1, MIS18BP1, PUM3, FSAF1, JAG1, SMO, RRM1, TUBB, PWWP3B, MCM3, MTAP, MDC1, CDC45, TMSB10, SOX11, LSM4, RBM12, HBZ,
VENTX, PDCD11, TFAP2B, UBAP2L, SRSF10, CREB1, HNRNPM, TTC23, KNOP1, COPB2, S1PR2, NUP153, PSMD7, DNAJC2, VCP, PCDH18, SPTA1, VANGL2, HMGXB4, HELLS, PSMC6, NUP188, TRIM71, ATRIP, SHMT1,
SNX5, PRMT1, ZNF207, STAG2, HOXB1, APEX2, NUP85, PRTG, CCNF, NEDD1, FRY, HSD11B2, PBK, CLDN9, DLGAP5, CENPA, RPF1, U2SURP, VAMP3, MYBL2, TNNT1, RAE1, PPP2R1B, NHP2, NT5DC2,
ZSCAN21, DLK1, GLRX5, LLPH, CD2AP, BMP5, NUP155, G2E3, ARHGAP10, IMP4, AK2, EIF3L, ZNF830, RPL7L1, PASK, HNRNPLL, HESX1, TNNT3, ETAA1, GBX2, UBE4B, MAD2L1, REST, TXNRD1, ANGPTL4,
GLOD4, WDR77, HIC2, GART, RND3, MYBPC3, NIP7, CPAP, PBX2, CENPP, SNRPB, RPL23A, VDAC2, HMMR, TRUB2, MIS12, KCTD20, AHNAK, H3C1, RPA2, ISOC1, MACROH2A1, PDLIM1, HOXB7, PARD6G,
NDC1, SET, MNX1, SEPTIN10, VCAN, NOL11, MICU2, EIF3I, SAAL1, NSL1, ST13, ACTN1, RCOR1, PLOD2, SRSF7, GPX1, YTHDF1, CKAP4, GEN1, MYL7, AURKA, CKS2, TTK, CBX1, PUM1,
CFDP1, POLR1A, ARHGAP29, RPL22, CENPE, CKAP2L, ITGA9, XPNPEP3, SLA2, DPH3, KIF22, SRRM1, KDM1A, RACGAP1, PTGES3, GSPT1, HIF1A, EXO1, ZBTB5, RANBP1, EXOSC8, PRR5, FBXO5, CDX2, FSTL1,
CCDC77, MIF, NEXN, TPM4, EIF4ENIF1, DNAH14, HSD17B10, POLA1, MMP14, KDM2B, EHD4, RPLP2, TRAM2, RACK1, MAP3K1, CNBP, CXCR2, IGF2BP1, CCAR1, DDX39B, CD24, CCT2, HMGB3, TTLL12, TACC3,
ELF2, WIZ, ETF1, PELP1, LIG3, DNAJC9, ELAVL1, CWC27, PIMREG, RAP1B, BOLA2B, RPL15, NOP58, YEATS4, KIF14, OTULIN, HBE1, SH3PXD2B, PARP1, RPL39, COL4A1, FANCL, OSTN, CEP43, DNPH1,
RBBP8, METTL23, EMC8, APELA, COL26A1, AMBP, DACH1, EFNA4, CENPW, PRDX2, EIF1AD, SENP1, BRD3, TDG, TTLL4, KAT8, SHQ1, DHCR24, EVX1, HOXA10, RPS5, MYH6, KIF18B, CENPL, FIZ1,
CNN2, DCUN1D5, TNRC6A, ODC1, SMARCA5, MCMBP, PA2G4, P4HB, CDC37, CNOT11, SFRP2, MEIS1, KDELR2, DEF8, AHCY, CCNT1, RPL8, HAUS3, POU3F2, ARID3B, THOC3, IRX2, PHF5A, MIER1, TIPIN,
RPL5, SMARCE1, CSRP2, HMGN2, ZC3HAV1L, FNBP1L, HAUS6, CCNB2, DDX27, POLD1, IMPDH2, SLC16A3, LYAR, CHLSN, HOXD8, SAR1A, HOXB9, TAF1D, ZCCHC3, SEC11A, RNF2, TTC32, HNRNPD, CDC25A, ZFP41,
SKP2, RPS23, UPK3B, TRA2B, ANXA2, RBM8A, RCC2, CNOT1, PCLAF, SLAMF1, POC1B, DDX18, PES1, FIGN, MARCHF5, LMNB2, HOXB3, FZD2, ZNF217, E2F1, LBR, PTGIS, TBX20, HAND1, ISY1,
SNAP23, RAD54L, MED17, TMEM131L, PARD3, SRM, POFUT1, HOXA7, LMAN2, SYNE2, TEDC1, RRBP1, DBR1, HOXA5, CHD1, HSPA5, RFC2, SGO1, BTBD7, TMEM183A, UMPS, RHBDF1, SHOX2, NUP98, NIFK,
EYA3, PWP2, MTHFD1L, RPL6, PARPBP, NOC2L, RRP12, TTC6, UTP3, STAB1, LARGE2, DDX21, EBNA1BP2, TRAF4, EZH2, ARIH2, TAF12, TTN, MKI67, DERA, GRB10, PTBP1, METAP2, CCT3, CD320,
MCM8, UTP6, CDCA2, PAPOLA, WDR55, RPS13, HK2, HOXA3, CNN3, UBE2S, DDI2, CHD4, ZFHX3, AMER1, ACTC1, RBM14, SERBP1, GMNN, EVA1B, UBE2L3, NECTIN2, PRRX1, MGAM, PREP, SNX4,
SIM1, SALL4, NOL7, CWC22, NDC80, RPL7, GPC3, POLA2, POLR2I, SCAF4, PSRC1, LIMD1, RPL41, TRPT1, SP1, SH3BGR, BUB1, PDS5A, PAX3, POLR1E, WDR3, YAE1, MYH7, ATM, SCT,
C18orf54, SHC1, INCENP, GTF2F2, SLC43A1, RBM19, SMC2, NGFR, AKAP8, PROKR1, SAMHD1, RPS6, PTPN13, PSMA2, PIM1, COL1A2, TOMT, COL5A1, BIRC5, H2AZ1, SEPTIN11, ZNF496, RPL10A, SLC2A3, RNASEH2A,
PIGM, HOXC5, XPO1, KIF23, EPB41, ALAD, MAGT1, NR6A1, RNMT, SVIL, CDCA7L, DTL, CRNKL1, PRRC1, SHMT2, MSN, EML4, KCMF1, PRDX4, SARNP, SMARCC1, RPS3, SLC12A7, ENY2, STYXL2,
HNRNPU, PRPF4, NKX6-1, PLIN2, IRX5, CENPM, PLEKHG2, MYO1B, CDK1, LMOD2, NID1, KIF20B, RIF1, SMAD5, CCT8, DHFR, SNRPG, MCM4, H1-1, CAPRIN1, TNNT2, DECR1, CTDSP2, HOXB4, NUSAP1,
MALSU1, H2AZ2, TGM4, WDR4, SLC4A1, FOXC1, NUCLEOLIN, GATA1, TCF3, RRAS2, ZNF276, LY75, PPP4R1, TCF7L1, ENO3, FKBP11, WDR43, HMGB2, ANAPC1, ARHGAP28, CASP8AP2, DNMT3B, UNG, POLDIP3, FEM1C,
SEPTIN2, KIF11, HSP90B1, HMGA2, LMAN1, UBXN7, TAMM41, PMP22, CENPK, RPL36A, PRDM1, TCEAL9, MRPL47, ESRP1, RBBP4, KIN, RPS16, NAA50, IRX4, LPAR6, FAU, TCOF1, SURF2, TYMS, HOXB2,
PABPC4L, TRIM10, TRIP6, UTP25, HAND2, IL17RD, YBX3, C2orf76, RPL11, TINAGL1, SELENOH, USP1, MCM5, SFPQ, ETV2, IWS1, WDR45B, KIAA1958, SRSF3, CLCN5, SRRT, POLE3, PITX1, HNRNPC, RBPJ,
MCM7, PABPC4, H3-3B, CCNA2, ADAMTS12, LSMEM2, SPC24, ACIN1, HNRNPA3, DNAH11, KCNN4, EIF4EBP1, CDC14B, FBXO30, RPS6KA6, YBX1, N4BP2, CEP95, PTMA, H1-5, TMEM26, MYL3, TNFAIP1, FAM76B, CTNNA1,
CA13, DKC1, MOGAT2, FOXP4, LAMB1, TAX1BP3, GREB1, ADSL, PRDX1, PARD6B, SPART, ASF1A, PTBP3, RESF1, EIF3J, NUP160, EIF5, COL18A1, STT3B, NSUN2, VASH2, LMNB1, SCRIB, GTF2IRD1, ZNF516,
PRICKLE3, CTPS1, SIX4, WASF2, NPM2, RPS15A, TXLNA, SDAD1, OMD, RNPS1, DDX52, AIF1L, SACK1G, H2AX, SUCLG2, FKBP4, PITX2, MYCBP, HNRNPA0, TNFRSF1A, MTNAP1, EIF4G1, RPS28, RPL37A, GTF3C6,
UHRF1, TROAP, ARHGAP11A, BUB1B, WDR36, TRIM28, HOXA6, ARL6IP6, TWIST2, QRSL1, OAZ1, DNMT1, VCF1, DHDH, RAD51AP1, SPC25, JPT1, HOXD10, ANKRD1, HOXB6, TRIM27, RPL13, RBBP7, MCM10, POLR2J,
AHCTF1, MPZL1, SGO2, GALK1, NUF2, CHEK1, CCN4, ZC3H18, CBX3, TGS1, RPS18, KRT19, SMC4, SOCS6, CAND2, NONO, PPM1D, MCM6, TCF12, ASB4, EEF1B2, LAP3, MND1, MAPRE1, HMGN1,
KNL1, PHLDB2, ITGB1, BAZ1A, TARDBP, SDE2, ATR, EIF4A1, HNRNPDL, NUDT1, MYL2, TPX2, TOMM70, FKBP9, NEDD4, HBP1, TTF2, ASPM, ECT2, PI4KB, XRN2, NOLC1, CD93, CHD7, VRK2,
FOXA2, IRX3, LSM3, ERCC8, ESRP2, HOXC9, NPM1, ARID3A, TEDC2, TAL1, BLM, NOP9, GINS1, HASPIN, PTCH1, TJP2, GTF2E2, GAS1, TCP1, ISL1, NCAPG, MED4, KEL, SMCHD1, RCCD1,
SAPCD2

Set: GSE119498_0_v_10_setd5_mouse
wt e9.5 strain c57bl/6j whole embryo age wild type vs cfc ko strain c57bl/6j left hippocampus ca region age adult (2 3.5 months old) cmv cre setd5 fl/+ (RummaGEO, )
Study: GSE119498
Link: https://rummageo.com/term-search?q=GSE119498
